Silenced gene: REEP4
Species: Homo sapiens
Database: CM4AI KOLF21J CRISPRi Gene Perturbation Atlas, Harmonizome

Up-regulated genes (199):
MTMR11, SYN3, HTR3D, C22orf31, SPATA46, FOXL1, PCDHB12, TRIM74, TAS2R5, ZBTB37, TZMP1, VMO1, HAPSTR2, CD300LF, KLK3, CCDC6, PRR27, AKR7A3, MUC5B, VSIR, LRCOL1, ARX, UROC1, CIMAP2, ADGRG7,
TMPRSS3, TMEM88, NHLRC1, SPDYE8, PMCH, FAM9B, SLC25A47, PPP1R2B, SOAT2, AIPL1, ST6GALNAC2, P2RX3, ADGRF5, CD34, NPPA, ARHGAP20, LY86, HMX3, STOML3, CSTL1, KCNE2, AREG, OR13A1, FGR, MC5R,
BOD1L2, UBA52, FOLR1, TNFRSF11B, CLCA1, IPPK, COA8, FGF3, TGM6, CHRM4, HTD2, CIDEA, SOWAHB, FNDC1, LRRTM2, SLC39A5, PNMA6F, ASAH2, KCNT1, PI16, MEOX1, FOXD4L5, TXNDC8, PIRT, ST3GAL3,
SLC45A2, KCNMB1, SIX3, XPNPEP2, TEX36, PRPF19, IL36R, CAMK4, SRFBP1, RHOJ, AKAIN1, FGF16, GIMAP4, CIMIP3, TREH, ISM2, IL18R1, RGSL1, COL15A1, ROPN1L, CFP, C9orf152, MUC16, SLC46A3, SAMD5,
C1orf105, OR9H1, NKX2-5, PCDHA2, OPRK1, MED22, CYP4F22, H4C14, SIRPB1, PDC, ENKD1, STAP1, ARHGAP39, SMIM24, C1GALT1C1L, EPHX4, RBMXL3, CDKN2A, TLE7, GSC, PRR15L, HLX, UTP20, SLC35D4, P2RY8,
CTRB1, CDHR5, RGS8, TIMM23, SLC23A3, KLHL3, NPW, GPR37L1, MIA, ZNF366, S100B, NELFCD, PCDHA7, SFRP5, TMPRSS13, GCOM1, PCDHB13, GRM6, MBNL1, CDSN, TPBGL, BCL2A1, STYXL2, NCAPD3, SLC6A13,
MGAM2, ADAD2, SERPINB8, SLC7A9, PLEKHG7, TMPRSS15, ACE2, FAM228A, OR52E4, RDH8, PTPRC, UBR4, ODAPH, FOXN3, SELPLG, CXorf58, TMEM40, MS4A4A, OSGIN1, SLC34A1, KRT17, MYO1G, ACP7, GABRP, MINAR2,
CYB5R1, TRPC5OS, CCL3L3, CSNK2A2IP, CCR4, HMGCS2, SPDYE6, EHF, ARHGDIB, COXFA4L3, MRC1, FXYD2, CD8B, DLL4, ZSCAN4, GSTT2B, CCDC102B, C11orf91, TWIST1, KCNN4, SLC9A3, ART1, CX3CL1, LIX1
